# CPC010 MCF7 24H-mls-0425590.0001-10.0

Organism: Homo sapiens
Source: Enrichr library LINCS L1000 Chem Pert
Set type: genes differentially expressed after treatment with a drug or compound
Resource: https://clue.io/

Up-regulated or higher (42):
ABCA6, ADAM20, ADCK2, ADCY2, ADH5, ALDH3A2, APBA1, APEH, ASRGL1, B3GAT1, BCR, BLNK, BLOC1S1, BNC2, CALM1, CALY, CBLL1, CCL25, CD81, CDHR1, CEP43, CEP85, CREB1, DLEC1, DMWD,
DPY19L2P2, EP300, EPOR, ERGIC3, FFAR2, GULP1, HESX1, IGFBP2, IGHM, KNOP1, MELK, MISP, PDIA6, PRDX6, PTK2B, SNCA, SYNGR3

Down-regulated or lower (25):
- ACAA2 (acetyl-CoA acyltransferase 2)
- ACTL8 (actin like 8)
- ADAM17 (ADAM metallopeptidase domain 17)
- ANKRD2 (ankyrin repeat domain 2)
- APOBEC3A (apolipoprotein B mRNA editing enzyme catalytic subunit 3A)
- ARL1 (ARF like GTPase 1)
- CDC16 (cell division cycle 16)
- CIZ1 (CDKN1A interacting zinc finger protein 1)
- CLTA (clathrin light chain A)
- CR2 (complement C3d receptor 2)
- DFFB (DNA fragmentation factor subunit beta)
- DNAH3 (dynein axonemal heavy chain 3)
- DNAJC9 (DnaJ heat shock protein family (Hsp40) member C9)
- DNTTIP2 (deoxynucleotidyltransferase terminal interacting protein 2)
- EPS8L2 (EPS8 signaling adaptor L2)
- GNPAT (glyceronephosphate O-acyltransferase)
- IFT122 (intraflagellar transport 122)
- NAXD (NAD(P)HX dehydratase)
- NR2E3 (nuclear receptor subfamily 2 group E member 3)
- PDGFRA (platelet derived growth factor receptor alpha)
- PDLIM4 (PDZ and LIM domain 4)
- PSMA7 (proteasome 20S subunit alpha 7)
- STAT5B (signal transducer and activator of transcription 5B)
- TFDP1 (transcription factor Dp-1)
- ZXDB (zinc finger X-linked duplicated B)
